Organism: Homo sapiens
Source: Enrichr library LINCS L1000 Chem Pert
Set type: genes differentially expressed after treatment with a drug or compound
Resource: https://clue.io/

Up-regulated or higher (73):
AKR1C1 AKR1C2 ANXA4 ASRGL1 ATF3 BAMBI BTG2 CALM1 CCNG2 CD36 CDKN1A CEMIP2 COL3A1 CPM DCN DDIT4 DDR2 DEPP1 EPAS1 FASN FGFR4 FGG H1-2 HERPUD1 HMGCR
HMGCS1 HSPA6 ID3 IDH2 IDI1 IFI27 IGFBP5 INSIG1 IRF8 ITM2A KLF9 LAPTM4B LDLR LGMN MAPK1 ME1 MSMO1 MSX1 MTSS1 MYO1B NFIL3 NFKBIA NPR3 NR4A1 NUPR1
PAPSS2 PEG3 PLAGL1 RBP1 RGS2 RHOB RNASE6 RRAD SCD SDC2 SELENOW SELL SERPINB9 SIK1 SQLE TJP2 TM7SF2 TNFAIP3 TSC22D3 TSPAN7 TUBA1A ZFP36 ZNF331

Down-regulated or lower (57):
ADO, ADORA2B, ADRB2, AURKA, AUTS2, BHLHE41, BMP4, CTNND1, CX3CR1, DDX10, DDX3Y, DKK1, DUSP6, EIF1AY, ERAP2, FADD, FOSL1, FST, G0S2, GALNT3, HK2, HMGA2, IRS1, JADE2, JMJD6,
KDM5D, LMNB1, LTF, MAT2B, MRPS30, MYC, NAV3, NRN1, NUP62, PHLDA1, PIP, PLAC8, PLAU, PPP2R2A, RHOH, RIN2, RNASE2, RPP38, RRS1, SFRP1, SMAD3, SORL1, SPRY2, SUV39H1, TCERG1,
TGIF1, THAP11, TLK2, TM4SF1, TSPAN8, VGLL4, WEE1

Gene set: LJP006 MDAMB231 3H-XMD-1150-10
